# scriptaid-6901

Organism: Homo sapiens
Source: Harmonizome dataset CMAP Signatures of Differentially Expressed Genes for Small Molecules
Set type: small molecule perturbation
Association: gene-small molecule associations by differential expression of gene following small molecule perturbation
Measurement: gene expression by microarray

Increased expression (99):
- ACSBG1 (acyl-CoA synthetase bubblegum family member 1)
- AHNAK2 (AHNAK nucleoprotein 2)
- AHR (aryl hydrocarbon receptor)
- APP (amyloid beta precursor protein)
- ARMCX2 (armadillo repeat containing X-linked 2)
- BAIAP2 (BAR/IMD domain containing adaptor protein 2)
- BAIAP3 (BAI1 associated protein 3)
- BEX4 (brain expressed X-linked 4)
- BMERB1 (bMERB domain containing 1)
- CALCOCO1 (calcium binding and coiled-coil domain 1)
- CCDC28A (coiled-coil domain containing 28A)
- CD302 (CD302 molecule)
- CDKN2D (cyclin dependent kinase inhibitor 2D)
- CHST12 (carbohydrate sulfotransferase 12)
- CORO1A (coronin 1A)
- CRISPLD2 (cysteine rich secretory protein LCCL domain containing 2)
- CXADR (CXADR cell adhesion molecule)
- CYLD (CYLD lysine 63 deubiquitinase)
- CYP46A1 (cytochrome P450 family 46 subfamily A member 1)
- DENND3 (DENN domain containing 3)
- DHRS2 (dehydrogenase/reductase 2)
- DNAJC12 (DnaJ heat shock protein family (Hsp40) member C12)
- DNAJC6 (DnaJ heat shock protein family (Hsp40) member C6)
- DPYSL4 (dihydropyrimidinase like 4)
- EAF2 (ELL associated factor 2)
- ELOVL4 (ELOVL fatty acid elongase 4)
- FKBP1B (FKBP prolyl isomerase 1B)
- FSCN1 (fascin actin-bundling protein 1)
- FYN (FYN proto-oncogene, Src family tyrosine kinase)
- GEM (GTP binding protein overexpressed in skeletal muscle)
- GFPT2 (glutamine--fructose-6-phosphate transaminase 2)
- GLCE (glucuronic acid epimerase)
- GLDC (glycine decarboxylase)
- GLRX (glutaredoxin)
- GLS (glutaminase)
- GRK5 (G protein-coupled receptor kinase 5)
- GSDMB (gasdermin B)
- GTF2B (general transcription factor IIB)
- HEY1 (hes related family bHLH transcription factor with YRPW motif 1)
- HSD17B11 (hydroxysteroid 17-beta dehydrogenase 11)
- INSIG1 (insulin induced gene 1)
- KIF21B (kinesin family member 21B)
- LIMA1 (LIM domain and actin binding 1)
- LMBR1L (limb development membrane protein 1 like)
- LYST (lysosomal trafficking regulator)
- MAN1C1 (mannosidase alpha class 1C member 1)
- MAP1A (microtubule associated protein 1A)
- MAP1B (microtubule associated protein 1B)
- MAP2K3 (mitogen-activated protein kinase kinase 3)
- MAPRE2 (microtubule associated protein RP/EB family member 2)
- MARK4 (microtubule affinity regulating kinase 4)
- MATCAP2 (microtubule associated tyrosine carboxypeptidase 2)
- MLF1 (myeloid leukemia factor 1)
- MMD (monocyte to macrophage differentiation associated)
- MUC3B (mucin 3B, cell surface associated)
- NEDD9 (neural precursor cell expressed, developmentally down-regulated 9)
- NPC1 (NPC intracellular cholesterol transporter 1)
- NUP62CL (nucleoporin 62 C-terminal like)
- OASL (2'-5'-oligoadenylate synthetase like)
- PAIP2B (poly(A) binding protein interacting protein 2B)
- PBXIP1 (PBX homeobox interacting protein 1)
- PCDH9 (protocadherin 9)
- PDE4DIP (phosphodiesterase 4D interacting protein)
- PELI1 (pellino E3 ubiquitin protein ligase 1)
- PIK3CD (phosphatidylinositol-4,5-bisphosphate 3-kinase catalytic subunit delta)
- PLLP (plasmolipin)
- PLXNA3 (plexin A3)
- PPARD (peroxisome proliferator activated receptor delta)
- PRPH (peripherin)
- RAB29 (RAB29, member RAS oncogene family)
- RAB40B (RAB40B, member RAS oncogene family)
- RGL1 (ral guanine nucleotide dissociation stimulator like 1)
- RGS2 (regulator of G protein signaling 2)
- RIMS3 (regulating synaptic membrane exocytosis 3)
- RP2 (RP2 activator of ARL3 GTPase)
- RPL3L (ribosomal protein L3 like)
- RPS6KA2 (ribosomal protein S6 kinase A2)
- RTN2 (reticulon 2)
- RUNDC3B (RUN domain containing 3B)
- SAT1 (spermidine/spermine N1-acetyltransferase 1)
- SELENOP (selenoprotein P)
- SERPINB9 (serpin family B member 9)
- SERPINI1 (serpin family I member 1)
- SH3BGR (SH3 domain binding glutamate rich protein)
- SH3GL3 (SH3 domain containing GRB2 like 3, endophilin A3)
- SIRT4 (sirtuin 4)
- SLC17A7 (solute carrier family 17 member 7)
- SNN (stannin)
- STK17A (serine/threonine kinase 17a)
- STON1 (stonin 1)
- SYT11 (synaptotagmin 11)
- TRIM2 (tripartite motif containing 2)
- TUFT1 (tuftelin 1)
- WDR19 (WD repeat domain 19)
- WDR47 (WD repeat domain 47)
- WIPI1 (WD repeat domain, phosphoinositide interacting 1)
- ZCCHC24 (zinc finger CCHC-type containing 24)
- ZDHHC11 (zDHHC palmitoyltransferase 11)
- ZNF204P (zinc finger protein 204, pseudogene)

Decreased expression (100):
ACKR3, ADNP, ALOX12P2, AMIGO2, AP5S1, ASPSCR1, BAK1, BANP, BATF, BAX, BCAR3, BRINP3, CBFA2T3, CCND1, CDC50B, CDK5RAP2, COA7, COIL, CTCF, CTDSP1, DEAF1, DENND2D, DHRS3, DKK1, DNAJC7,
DUSP4, EFNA1, EGR3, ESRP2, EXOSC10, FAM30A, FJX1, FOXA1, FOXC1, GABPB1, GATA3, GTF2IRD1, HIRA, HIRIP3, HP1BP3, INAVA, INHBB, IRS1, IRX5, ITGA2, KCTD15, KEAP1, KMT5B, LTBR, MACROH2A2,
MCM9, MEPCE, MMACHC, MSL1, MYC, NFKB1, NR1H2, NRIP1, NUP62, OPA3, P2RY6, PCNT, PHLDA3, PLK1, POGK, PP14571, PRR15L, RASGRP1, RBM23, RGS19, SCRN1, SLC35F2, SLC39A1, SLC6A14, SMAD7,
SMG9, SNHG20, SNUPN, SREK1, STC2, TBL1XR1, TGFB3, TLCD3A, TMEM268, TOE1, TRIB1, TRIB3, TRIM16, TSKU, UBL4A, UBTF, XBP1, ZBED1, ZBTB38, ZC3H4, ZHX2, ZIC1, ZMIZ1, ZNF33B, ZNF692
